# CPC013 HEPG2 6H-BRD-K00954209-10.0

Organism: Homo sapiens
Source: Enrichr library LINCS L1000 Chem Pert
Set type: genes differentially expressed after treatment with a drug or compound
Resource: https://clue.io/

Up-regulated or higher (41):
EDN1 GTF2E2 PTK2B COCH NPR2 WASHC3 TP53BP1 CDK1 DTL ATP6V0E1 PMAIP1 EAPP BRCA2 GJD2 GUCY1B1 CACYBP DMAC2 NOSIP NUP62 NR2E3 FLT1 C19orf53 AXIN1 ELK1 L1CAM
FBXL12 ITFG1 CD1B EPS15 PTPN12 CPLX2 ICAM3 ADH5 PVR OXCT1 CD55 AKAP9 GUCY1B2 DRD1 CREBBP ASGR2

Down-regulated or lower (68):
ACTG1, AKR1B1, ALG12, ANXA11, APPBP2, ARF4, ARHGAP25, ATOSB, ATP5PD, BAZ2A, BCR, BICD2, BLCAP, C2, CA4, CALU, CAPN10, CARMIL1, CCDC144A, CCL5, CCR9, CD163, CD6, CDC40, CGREF1,
COPZ2, CPS1, CTBP2, CYP2A7, DBH, DDIT4, DENR, DHRS7, DKK3, DMP1, DPY19L2P2, DPYSL3, DRAM1, DUT, EHMT1, EIF4E2, EIF4EBP2, FAM149B1, FAM234B, FDFT1, GATA3, GATA4, GLP2R, HAGH, HCN2,
HDAC6, HNRNPAB, JPT2, L1CAM, L1TD1, LMX1B, NPRL3, PIGB, PIK3R4, PLS1, PPP2R5B, PRAF2, REEP5, SH3BP5, SHTN1, SLC5A6, SPAG7, YKT6
